Gene list: SRP14-AS1-ASO_G0248508_10-DEGs
Species: Homo sapiens
Database: Enrichr library FANTOM6 lncRNA KD DEGs
Set type: genes differentially expressed after knockdown, knockout, mutation or overexpression of the named gene
Resource: https://fantom.gsc.riken.jp/6/

Up-regulated or higher (229):
NEDD9, SPRY1, BMP4, L1CAM, RMND5A, SERINC2, RASL11A, PARD6G, MN1, MGARP, IGFBP5, IRF2BPL, RILPL2, SHISA4, CTXN1, PIK3CD-AS2, MFAP4, GJA1, BEX4, PIM1, JUP, PDK2, RNASE4, LBH, NHERF1,
BCAM, NUAK1, TLCD2, SYPL2, FCHO1, FNBP1L, HOXA10, SMIM10L2B, MDK, RNASEL, MTURN, GNA14, DMPK, BRD3OS, UNC119, YPEL3, SERPING1, CYB5D1, ZNF641, MRPS6, EIF4E3, SLC16A13, UCP2, ADORA2A, CCDC74B,
ALDH1A1, SBF2-AS1, DPYSL3, SLC16A14, PCSK4, PITX1, TINAGL1, FHL1, ECH1, NINJ1, CLDN11, ADGRL2, POMC, EMX2OS, TMEM25, MINDY1, RASL12, NPY, TMEM171, SLC27A3, EPB41L3, NDN, DNAAF19, RNASET2, TP53I11,
IPMK, SLC38A4, ZNF442, CRIP2, LTBP4, PDE8B, HSPA2, NUDT7, HSD11B1L, DPT, MAP1LC3A, CHCHD10, TSC22D3, PRSS35, ACSS2, PRR5, TRIM69, PCSK9, HYAL3, NAA80, OSR2, ARHGAP28, FKBP4, SMARCA2, IGFBP7,
DUSP15, HDAC11, PRICKLE1, PTX3, ERG28, FRY, TM7SF2, IFITM1, PGRMC1, EPHB6, ODC1, RTN2, CRIP1, RNF150, C10orf105, CA5B, TCF7L1, DRC10, IRX5, ABCC6P1, C1orf115, BORCS6, CCNJL, RNF122, ACTA2,
ALDH6A1, CHN1, PDE4A, DHRS3, SULF2, FAM89B, ZNF433, SVEP1, RGMA, MAF, LINC02844, LRATD1, FBXO2, C8orf82, CEP19, KBTBD7, NTN4, SEMA6C, STMN2, ANG, APCDD1, STT3A-AS1, DIXDC1, GAS1, CKB,
CYP26B1, CCDC74A, SERTAD4, ACKR3, SLC43A2, HACD4, FOXO1, ZBED3, HOXA13, ACKR4, VSIR, SLC5A3, ARG2, CHLSN, BAIAP2-DT, CCNG2, FAM187A, PNMA8B, SYNPO2, PTCH1, HECA, SLC14A1, MAMDC4, NR2F1, FBXO44,
PYCARD, ORAI3, CYFIP2, PEG3, MUC1, NUDT10, DRAM1, PLEKHG1, ARHGAP8, SHF, REC8, PPDPF, CFH, SLC44A2, PLPP1, COL3A1, HSPA4L, CLIC3, ISYNA1, PLCD1, SLC1A1, KBTBD3, ISM1, SEMA4G, GACAT2,
HOXB13, PTGES, MMP11, LIMS2, SECTM1, ZIM2, PRR5-ARHGAP8, FMO4, SYNGR2, GSN, AMIGO2, ZNF844, LYNX1, SLC38A11, EPAS1, MEST, ITGA8, PRELP, RARRES2, RIPOR2, SLC2A4RG, AQP1, QPRT, JAG1, SPATA18,
PCBD1, RASSF2, GAS7, PELI1

Down-regulated or lower (184):
KLF12 TOP2B MAP4K3-DT NUP153-AS1 CFAP36 RSU1 TBC1D4 GPC6 WDR19 OSBPL3 H4C3 TRNP1 CEP85L LIMS1 CXCL8 RFX8 SLC35F2 CDK15 FTO SLC38A5 SLC39A11 GPNMB EDEM3 FMN1 SND1
RNF157 JAZF1 SOAT1 MANCR ITGA2 FOSL1 MIR155HG DCBLD2 MECOM TANC2 MDN1 NAA25 STK35 CDIN1 FCRLB MCTP1 RPSAP52 IKBKB WDR70 SOBP NGF-AS1 DOP1B DPYD NHLRC2 TNIK
WDR44 NCAPD2 SEMA7A PTK2 EXTL2 NIFK NGLY1 XYLB GRAMD1C DPP4 TFPI2 SDK1 GABPB2 ERLIN1 ADAMTS6 TRIM55 ZWILCH TBC1D24 G3BP1 FZD8 UBE2D2 VPS35L ZNF624 RASSF3 FAHD2A
SGMS1 SPDL1 TRHDE PITPNM3 GEM PLAGL1 DLEU2 TM4SF1 COL24A1 SRP14-DT MTERF1 VPS13B MIR31HG STIL SRGAP1 CRISPLD2 LRP6 COBLL1 ZNF485 DYRK4 RAD50 ITGA3 ECT2 SPHK1 POLA1
MEIS2 LAMA1 STK33 ARHGAP22 MRPS25 NLGN1 HK2 RNGTT HS3ST3A1 FIBCD1 RGS20 TBC1D20 SCUBE3 ANXA5 APCDD1L-DT ATL1 WDHD1 PLAUR ARL5AP3 ZNF530 CDC27 PHKA1 ARSI IL13RA2 GOSR1
MIR924HG CORO2B TARBP1 NCAM2 PARP14 HCFC2 SSPN LOC401312 ERGIC1 NUF2 NFASC TCHP KIAA0586 ZNF766 MEAK7 PMS1 NAPB NPR3 NTNG1 GAL ATXN10 MMP1 APCDD1L ERCC8 E2F7
WWC1 CXCL1 AUNIP SERPINE1 PODXL GPR137B VRK1 SLC9A7 POPDC3 SAP130 DBP HMGA2 TENM4 PRR11 VPS53 CXCL5 TAOK3 LINC00673 PDLIM5 PRICKLE2 NRDE2 NOL10 KIF26B UTP20 SLC38A6
NOP58 EZH2 CEP83 NYNRIN RLIG1 PTPDC1 HDAC9 ICAM1 DIRAS3
